Cell-essential genes in ABC-1
Homo sapiens, BioGRID ORCS

To identify gene hits at an FDR < 0.05, ORCS estimated FDRs for the CERES Avana dataset using customized gold-standard positive and negative sets of genes. The custom positive set included genes essential in at least 90% of cell lines in both the CERES Avana dataset (PMID:29083409) and the 10 lines included in Bertomeu et al. (PMID:29038160). The custom negative set included genes essential in zero cell lines from one of the two datasets and in <=10% of the other dataset.

Cells: ABC-1 (Lung Cancer Cell Line)
Setup: Timecourse, 21 Days
Phenotype: cell proliferation
Library: Avana (CRISPRn, knockout, Cas9)
Format: Pool, negative selection
Genes scored: 17670
Analysis: CERES
Hit criterion: Score.2 (FDR) < 0.05
Study: Meyers RM (2017), PMID 29083409

Hits (2270):
SNRPD1, RAN, EIF2S1, PSMA3, POLR2L, SARS1, VPS25, PSMA6, PSMA1, PSMB3, BUB3, GINS2, ANKLE2, COPB1, PSMB5, CDC123, PSMD7, PSMD14, CHAF1B, RPL23, DYNLRB1, TXNL4A, YARS1, SBDS, FARSB,
CDC16, POLR2B, EEF2, PHF5A, ATP6V0C, DNAJC17, DDB1, VCP, POLR3A, WEE1, THAP1, TOP2A, SNRPF, SRBD1, RPS20, SS18L2, SF3A1, RPL12, ETF1, CCT3, TBC1D3C, SNRNP200, UTP4, WDR82, KIF11,
NEDD8, SNAPC1, POLR3K, PRELID1, KPNB1, LUC7L3, SPC24, CDCA8, RPL4, NIP7, POLD3, RPS6, CHMP6, DUT, NUP93, HNRNPK, UTP15, POLR2I, AIRIM, YARS2, NARS1, PSMB6, RFC3, SF1, ESPL1,
ZMAT2, SOD1, SF3B5, RABGGTA, CDC20, RABGGTB, RPL37, RUVBL1, KARS1, URB1, ATP6V1F, WDR18, MAK16, CIAO3, SNAPC3, NUP43, RFC2, PSMA2, POLR1C, PPWD1, FAU, CHEK1, CDK7, POLR2A, SAE1,
AARS1, POLR2J, XAB2, HAUS1, SMU1, PSMA5, CRCP, POLR3H, CDK1, PSMG4, CLNS1A, DNAJC9, BRF2, PRPF8, ARL2, RNPC3, PDRG1, EIF5, CFAP298, HEATR1, DHX8, MTREX, CDAN1, DONSON, SRSF2,
DBR1, RNGTT, LONP1, SUPT6H, CIAO1, RRM2, ATP1A1, ALG11, TOMM22, TUBB, BUD31, INTS11, PLK1, RPL27, TRMT112, SNRPA1, NELFB, PAFAH1B1, TRAPPC1, XRCC6, COPG1, RRM1, POLE2, CCT4, SFPQ,
SNAPC5, RPL9, LSM2, CDC23, RPL18, PCID2, PMPCB, NEDD1, RPAIN, TAF6, DDX55, PRPF19, ATP2A2, RPP21, LRR1, EIF1AD, SYS1, TIMM10, RPS13, POP5, FBL, MTBP, CDC27, OSGEP, SF3B3,
SDE2, EMC3, ATP6V0B, RPS29, PPP1R12A, ZBTB11, MASTL, NCAPG, CDC45, RACK1, WDR43, DDX49, NOP58, COPB2, SF3A2, TXN, RPLP2, MCM7, NUDT21, DAD1, EXOSC8, PSMB4, RBM22, MED30, RPL19,
HSPA9, EIF3A, RBM25, COPS6, AURKB, PRC1, MED1, PSMA4, PSMD6, SMC2, SNRPD2, TRNT1, KIF18A, DHX37, SF3B4, SNRPE, RPS11, YJU2, COPA, USP36, DDX56, POLA2, PSMD3, PCBP1, CNOT3,
EARS2, POLR3B, TCP1, LYRM4, TIMELESS, RIC1, CSNK2B, POLE, MED8, PUF60, ORC6, SAP30BP, CENPK, NFS1, PCNA, CENPN, POLR1A, RPL14, MED11, RPL10A, MIS18A, DHX33, XPO1, TANGO6, YKT6,
TRAPPC3, WDR77, PFDN2, POLR2C, SCAP, PSMD4, UBE2M, ARMC7, NOC3L, TBCB, PRPF38A, NCAPH2, RUVBL2, DPAGT1, BIRC5, RPS15A, HNRNPM, GUK1, BUD23, SNRPB, CLTC, SNRNP25, USP5, RPS16, RPA1,
CTCF, GPN2, ANAPC11, SEC13, KIF23, MMS22L, CARS1, ERH, GEMIN5, ACTL6A, SLU7, WDR75, RCC1, HAUS4, ALG2, CLP1, DTL, CPSF4, TAF1C, SNAPC2, NCBP2, PRMT5, ZPR1, DHDDS, NUP133,
BUB1B, TSR1, AK6, MDN1, UBL5, CDC5L, CDT1, RACGAP1, TUT1, INTS9, CYC1, SRSF3, NUP85, AFG2B, PMPCA, THOC7, VMA12, NAE1, PWP2, DDX54, PAK1IP1, WDR55, LSM7, WDR12, CUL1,
PPIL1, TRIAP1, LTO1, CAPZB, PRIM1, NAA50, RSL24D1, UTP20, MARS2, DNM2, RPL24, PABPN1, NDUFS5, UBTF, MCM5, NIFK, IK, SRSF7, NOP2, RPLP0, RPL11, POLR2E, GINS1, RSL1D1, SRP14,
SBNO1, INTS3, GINS3, CENPW, EIF4A1, RPS9, HYOU1, SRSF1, GGPS1, TUBG1, ROMO1, COG3, SSU72, ELOB, ATP6V1A, RPS17, HSPA5, DDX41, TPR, MTOR, SLC39A7, SPOUT1, VMA22, GET1, WNK1,
NCAPD3, MRPL21, MIS12, EIF4A3, CKAP5, TNPO3, SNU13, TRAPPC4, TUBGCP2, DTYMK, PELP1, RPL5, PDCD11, CPSF2, SRP72, POLR2D, SRP54, SNRNP40, ZNHIT2, EIF3CL, ELP6, CPSF1, ZNF830, KANSL3, TRRAP,
ARIH1, PPP1R8, TBC1D3H, GSPT1, EIF3E, XRN2, PSMA7, MCM2, SASS6, NDC80, PCBP2, SMG6, RBM48, DHX15, COPS5, HAUS5, PRPF31, CENATAC, XRCC3, TUBGCP5, UNC50, RPS8, PPP4C, NMT1, ISCU,
RAB6A, SNRPC, PSMC5, RPL3, RPP40, RPS19, SAP18, NOP9, PRPF38B, PSMC3, SUPT5H, CCNA2, TUBGCP3, ZMAT5, RPS3, MVK, IMP3, TAF7, CHD4, PSMB2, NCBP1, PRPF6, ATP6V1G1, IMP4, RRP12,
WDR74, UBA2, CDK9, COPS3, EIF3I, RBM39, GTF2A2, ELP5, ANAPC4, INCENP, SPC25, EMC1, MIS18BP1, MCM4, RAE1, GTPBP4, GINS4, PHB1, SNRNP35, CEP43, RAD51, COPE, NPLOC4, PAM16, HAUS6,
EP400, SF3B1, TRAPPC8, CDCA5, RBM8A, CDC42, CHERP, RPL31, NUP205, TARS1, NDUFA6, CIAO2B, GTF2B, SNAP23, SUGT1, RPL7, SCFD1, EIF3M, DYNC1I2, NACA, SRSF11, DDX10, UFM1, TUBGCP4, MAD2L2,
RPL32, RPL35, FOXD4, RAD51D, EXOSC6, HARS1, SNW1, CCDC86, CSE1L, EIF2B2, WDR5, WBP11, PTPN23, BYSL, SNRNP70, GPS1, DARS1, CHAF1A, GPN1, EXOSC4, NRDE2, POLR2K, CHMP2A, MMS19, RAD21,
SMG1, SSRP1, ECD, BRIX1, U2AF1, DNAJC8, CCT2, MARS1, ZCRB1, TTI1, COPS8, CTDP1, SF3A3, AURKA, RPA2, ANAPC2, RPN1, SUPV3L1, IARS1, NSF, RBBP8, FCF1, ARCN1, RPS12, THOC3,
EMC7, NVL, FNTB, UROD, NDUFB10, KIN, PPP2CA, RMP64, MED4, TTC27, NUF2, VMP1, CDC6, PRORP, CWC22, EIF3D, SACM1L, PHB2, POLR3F, ATP5PB, PRPF40A, NOB1, METTL14, PTAR1, PRMT1,
SGO1, BMS1, PFDN6, CRNKL1, NCAPG2, TINF2, GARS1, RPS24, INTS5, METTL3, ELP3, PCF11, RBBP5, TONSL, EIF3G, TOP3A, ALDOA, TICRR, PIK3C3, RTCB, GTF2E2, MRPS23, RPL17, RAD9A, QARS1,
SRRM1, RPAP1, GBF1, PSMD13, TMEM258, TUBGCP6, RPS25, SMC4, RPS28, RFC5, ALG14, IARS2, GPN3, NOC4L, COPS4, PSMG3, RRN3, TBCD, CDC7, UBE2N, ALG1, CTNNBL1, SEC61A1, DCTN5, SNRPG,
BRF1, UBE2I, NOP16, GET3, SEH1L, ACTR2, USP8, RPP30, TAF8, COX17, VIRMA, GTF2E1, TRAPPC11, CDK11A, DDX42, NUBP2, MED17, ELL, ISY1, RPL18A, INTS4, INTS7, NOL9, COX7C, INTS1,
VPS51, NLE1, WDR3, DMAP1, SLC7A6OS, BRD4, DYNC1H1, PRPF4, RCL1, PLK4, RBM14, SMC3, PPP2R3C, NOP10, RARS2, CIAPIN1, NUS1, GOSR2, PPP1R10, MRPL39, EWSR1, FBXO5, RPL8, WTAP, BORA,
CUL2, WDHD1, TRAIP, CHORDC1, CCT8, GRWD1, EBNA1BP2, IPO11, MED26, NDUFB6, RPN2, BRCA2, MFN2, SON, HSPD1, MRPL12, SNUPN, RIOK1, URI1, HSPE1, MRPL33, UQCRC2, RPP14, HDAC3, MRPL38,
HNRNPH1, SF3B2, RPL38, SHQ1, ECT2, CHCHD4, PRELID3B, RPL7A, UPF1, PSMC6, UQCRFS1, UPF2, STRAP, VPS13D, RBM17, PPP1R11, BARD1, TARS2, HNRNPC, NELFA, NAPA, NUTF2, NOL10, POLR2G, RPS3A,
SNIP1, TBCC, TERF2, NAT10, RIOK2, RRP7A, CDC37, TTK, LETM1, U2AF2, RBM19, MRPL15, SNRNP27, VHL, MRPL49, TMED2, HIRA, TPX2, METTL16, CRKL, POLR2F, C3orf38, KRR1, MRPL57, GMPPB,
PPP1R7, CCNH, DHPS, ANAPC5, KAT8, DDX24, SRFBP1, RPA3, SRP68, MNAT1, NFYC, TOPBP1, OIP5, DDX47, BCL2L1, NUP88, NAPG, SART1, MAGOH, RAD17, MCM6, ELP1, RFT1, WDR7, CNIH4,
MRPL18, SYF2, UBA3, ARFRP1, POLR1B, TIPIN, PMF1, POLRMT, AHCTF1, SART3, NUP98, GTF3A, QRSL1, NSA2, CSTF1, ATP5F1D, WARS1, UBR4, TTI2, RTTN, MRPL43, PSMD11, PPAN, PSMC2, PAXBP1,
DDX18, KCTD10, RPS14, MRPL10, TEDC1, DPH3, NDUFS1, GLMN, SNRPB2, TTF2, RBM28, SNF8, RPL37A, HINFP, EXOSC2, EIF5A, EIF2B1, KRI1, NRF1, RANGAP1, KRABD5, POLD1, VPS54, GTF3C6, CBLL1,
BANF1, STIL, KTI12, GNL2, MTPAP, H2BC11, SMARCB1, NOL6, POLR1F, RPS15, SYMPK, RNMT, UBAP1, TGS1, BCLAF1, RPS27A, VPS18, PPP1R2, NCAPD2, EFTUD2, EIF2B3, RPL26, ABCE1, RPL13, AQR,
TTC1, TSG101, CCDC174, YRDC, TRAPPC5, MFAP1, MRPL32, OR4F4, NOL12, PPA1, PSMD1, IPO9, RRS1, POLR1H, AFG3L2, CPSF3, HMGCS1, BRCA1, HMGCR, NMD3, EEF1G, RPL27A, CYCS, RPS23, EEF1A1,
SMARCE1, MICOS10, COA7, MED6, TXNL4B, TBCA, YJU2B, EIF3B, ATP5F1B, FAF2, GEMIN6, UTP3, NDUFB3, EIF4E, GNL3, NRBP1, EPRS1, NDUFS8, GRPEL1, EMC4, VPS28, DDX51, CDC73, AKIRIN2, H3C15,
MRPL45, ACTR8, ERCC2, PYROXD1, POLR1E, SMNDC1, AFG2A, TARDBP, POLR3D, PES1, ARGLU1, TBL3, PLRG1, ZW10, FARS2, EXOSC5, ILF2, ZNF407, NOP14, TFB2M, POLR3C, MCM3, RPLP1, RAD51C, TAF2,
TEAD3, PDCD2, NCAPH, SENP6, TEDC2, RNF168, TIMM44, EFL1, TAF5, MED18, NDUFB8, SRP19, NDUFA8, SUPT16H, GEMIN4, RAC1, UQCRH, UBA5, LSM8, BOP1, HARS2, IER3IP1, GTF2H4, RPAP2, GTF2H2C,
MYBBP1A, EIF3F, PSMG2, LRPPRC, MCM3AP, IPO13, VPS41, THOC5, MBTPS1, GGTLC2, PRPF3, INTS12, MRPS6, SIN3A, RBBP6, RPS2, UFD1, SEC16A, CACTIN, ATP5ME, COPS2, SMN2, MRPL4, MRPL16, NDOR1,
MAD2L1, MRPS7, SEC61G, TELO2, VARS2, XRCC2, CCNK, NOP56, GTF2H1, SETD1A, PSMD12, STRIP1, COQ4, MRPS18B, ILF3, CSTF3, ATF4, POP1, MRPL41, RPS18, COX5B, ANAPC13, FIP1L1, SUMO2, DDX6,
MRPL14, DCTN6, EXOSC10, TFRC, MED21, DCTN3, TOP1, MRPS21, XRCC5, NUDC, NAA25, SMG5, ST20-MTHFS, TEX10, LSM6, ACTR6, LSM4, USP37, KDM2A, THOC1, TUBE1, NDUFA2, TLN1, BANP, UBE2L3,
INTS10, TOMM40, SPDL1, CINP, DDOST, NSMCE3, RPL36, YAP1, ARPC4, ISCA2, RPL23A, ATP5F1E, NGDN, REV3L, COG4, TBCE, EXOSC3, ANAPC1, MRPL53, U2SURP, SLC35B1, SPCS2, GTF2A1, LSM3, RPTOR,
NUP160, HAUS3, ORC1, RNF8, SEM1, IPO7, ORC4, INTS14, HNRNPL, TSPYL5, KLF5, NDUFAB1, PGD, CHTF8, MSTO1, EIF6, NSRP1, AARS2, NBAS, PSMB7, RBM42, LARS1, CCND1, ABCF1, MED22,
INTS13, ELAC2, NDUFA11, POLR3E, CFAP20, DDX20, PARD6B, JAZF1, PIAS4, CENPH, MRPS5, STAMBP, URM1, STX4, CENPT, NXF1, COPZ1, USPL1, YTHDC1, YPEL5, TMED7, MRPS24, ATR, HECTD1, HJURP,
ZC3H8, LSG1, RNF20, ACO2, DDX11, DSN1, TIMM9, ZNF207, EXOC4, RPL34, WDR24, DCLRE1B, DNAJA3, PNPT1, BAP1, THG1L, PTCD3, FASTKD5, NOL8, STX5, MRTO4, NDUFC2, XPO5, MRPL55, TSEN2,
YY1, NFYB, KCMF1, LARS2, SFSWAP, RPF2, LTV1, GTF3C4, ESF1, UQCRC1, NHP2, DIS3, FAM86B1, NOL7, CDIPT, KNL1, CSDE1, ANLN, EXOC1, TOMM20, CMPK1, CDC40, GAPDH, RBMXL1, CTR9,
TAMM41, PTPA, ATP6V1E1, CHCHD1, UQCRB, RPF1, UFL1, HNRNPU, RTF2, NUCLEOLIN, MRPL20, MAT2A, FXN, KIF14, TFAM, MCMBP, ANKRD20A2P, ATRIP, SNAPC4, NUBP1, DICER1, MRPS14, POLR2H, MRPS11, COG1,
PSMD2, NSMCE1, DR1, MEPCE, RBBP4, MVD, ATP5F1A, MCL1, BUB1, RRP1, UTP18, MPHOSPH10, RNPS1, HAUS8, UQCRQ, EXOSC1, DDX5, ESS2, NDUFB2, CENPC, EIF3H, PNN, PDCD6, NOL11, MED7,
MRPS16, SRSF10, SKA3, PSMB1, ATP6V1C1, ATP5MF, UTP6, SETDB1, RBM33, SCO2, XRN1, CHMP4B, GTF3C1, ORC5, MED9, FARSA, KAT5, COG7, NOLC1, RPL6, SKIC8, PPIL4, ATP6V1D, SMC5, RPL15,
COG2, NPAT, GOLGA6A, ZBTB17, SDAD1, NUP35, ATP6V1H, EXOSC7, INTS2, PPIE, SEC61B, VPS37A, ZBTB35, PSMC1, FNTA, NDUFS2, ATP5F1C, TMA16, PI4KA, MIPEP, CTU2, GCN1, PALB2, NDUFA10, RRP15,
HGS, CCT6A, COG5, GTF3C5, ADAR, SUGP1, MRPL27, VARS1, RTRAF, RMI1, ELP2, ZC3H18, MRPL2, CNOT1, DNAAF10, MRPS27, CENPP, TFIP11, MOCS3, FDXR, DCAF15, NAA15, METAP2, PHAX, ELOF1,
MRPS22, VPS33A, PLA2G10, TRMT5, ZNF574, COX4I1, SPCS3, BDP1, PPARGC1B, MRPL22, H2BC13, ERCC3, AQP7, EIF2B4, INS, DIDO1, DDX59, MYBL2, LAMTOR3, BRIP1, MRPL23, LENG8, SARS2, BCAS2, ERAL1,
RPAP3, BCS1L, TRMT10C, MRPL34, SRP9, NUP54, MRPL9, ZNHIT3, GTF2H3, DCTN4, SEC63, DDX23, EIF2S2, CUL3, VPS52, RGP1, RBM15, DHX16, SNRNP48, UBC, CFDP1, TSLIG3B, NUP107, RINT1, C19orf25,
ORC3, CEP85, GFER, INTS8, YEATS4, HYPK, CDIN1, ARF4, COA5, STX18, ALG1L1P, OSTC, CSNK1A1, PRKRIP1, GJA3, MRPS12, TUBD1, MRPL13, DDX52, CCNB1, RGPD6, YIPF5, DERL2, CEBPZ, DAP3,
TMEM167A, OTOP1, NAA35, HUS1, ACTB, HSCB, DDX27, ATP5PO, GRB2, H2AX, HSPE1-MOB4, DOLPP1, CNOT9, DCTN2, PPIL2, PAF1, E4F1, YME1L1, RPS27, ZNG1B, TSEN54, UTP11, ACTR1A, WDR70, MRPS35,
SRCAP, CHML, KANSL1, TTC4, MRPS9, RARS1, RPL7L1, TRAF2, MAU2, PGS1, GATC, PPP2R1A, RPP38, STXBP3, CENPA, MRPS31, NDUFB7, DHX36, COQ2, DHX9, PTBP1, CAMLG, WBP4, PREB, TRNAU1AP,
HSP90B1, CPSF6, DHX38, H3C13, AP2M1, RPS7, LSM11, NDUFV2, RIF1, FERMT2, COX5A, PSME1, UBE2D3, BNIP1, RPE, COG6, RANBP2, PSMG1, FMC1-LUC7L2, FLII, SRRT, GABPA, EEF2KMT, SNRPD3, EIF4G1,
POLD2, AATF, SPRTN, ACTR10, BECN1, ATL2, PCYT1A, ITGAV, TAF1B, GDI2, TP53RK, OGDH, NOP53, NUP153, SEPHS2, DDX46, MRPS25, MRPL35, RFC4, DPM2, C9orf78, CCP110, FANCF, TMX2, NCKAP1,
MYCN, CEP131, UTP23, DIMT1, TICAM2, MRPL17, SLC25A3, NUP214, EXOC8, SDHD, PSMD8, C1QBP, FAM32A, CHP1, ZBTB7B, NOTCH2NLA, SAMM50, MTG2, SUPT4H1, PPIH, EIF4B, ARHGEF7, H2BC6, PELO, TXNRD1,
TWNK, MRGBP, SAP130, GTF2F2, PRPF39, NDUFB4, TDP2, NDC1, CDC26, COX6C, MRPL28, NUMA1, NOM1, MON2, GTF3C2, TAF1D, SDHC, NSMCE2, SARNP, ZNF676, MRPL44, SF3B6, CNOT2, MZT1, GRSF1,
COXFA4, ATP6V1B2, UBA52, EEF1B2, GMNN, PSMC4, ZWINT, ZNF559, RRP9, FTSJ3, SURF6, ZNF492, PRP4K, CCDC59, NAF1, H2BC14, MRPL54, NDUFC1, GPHRA, TPRKB, MRPS26, EXOC7, NUP62, MRPL3, CAND1,
EXOC3, AGAP6, NR2C2AP, PRDM10, PPP6C, PC, E2F6, TPT1, WDR1, NKAPD1, MRE11, RPSA, H2AC20, RAB7A, SKA1, COA6, CMTR1, PDCD7, RCC1L, DLG1, H2BC4, RAD51B, COX15, WDR26, USE1,
GABPB1, COASY, CBX1, DNAJB6, OXA1L, MRPS10, PHF12, MRPL37, KRTAP5-7, BET1, DENR, APC, ZCCHC9, DDX39B, UTP25, NDUFB9, PXN, AP2S1, UBR5, TIPRL, THOC6, ISG20L2, CHMP5, RPS21, MAEA,
TACC3, ATP5PF, KANSL2, NOC2L, EIF4G2, MRPL46, PIK3R4, ARPC2, HAPSTR1, SCD, WDR25, PTCD1, NOPCHAP1, AHCY, EXOC5, IFITM3, ACIN1, NFRKB, NDUFS7, DUSP10, NHLRC2, ATP6V0D1, FEN1, GNB1L, CDK2,
SHLD1, RBM18, CCT5, TAF10, MED20, CWF19L2, NUP155, GFM1, MRPL30, DNAJC11, TUBB8, EIPR1, CEP192, PDPK1, INO80, SPATA31A6, STRN, SRF, CCNF, DRAP1, OR5K2, SNRPA, EXOSC9, PDE12, PRKCI,
ZRANB2, RPUSD4, COX18, NUCB1, INPP5K, IGF1R, TBP, NDUFAF3, SLC25A28, MYC, ZNF253, H2AC13, MRPL48, AURKAIP1, SKP1, ATXN10, TRUB2, PWP1, PPP1R15B, RPS19BP1, LCE1C, DDX21, GLE1, EMC6, SOD2,
POP4, LINC03124, URB2, SDHAF2, ARPC3, NUDCD3, DRG1, NPM1, RTF1, UQCR10, OST4, TPP2, SSBP1, NBEAL1, PYM1, AASDHPPT, UBXN4, POTEG, NDUFAF7, IMPDH2, TRAPPC2L, MLST8, TIMM13, TEFM, MRPL50,
OR7A17, KLC2, SMG7, RUMY2, NARS2, NPIPA1, KMT2D, CDK6, EIF5B, SPTLC1, COG8, SEPHS1, LAMTOR2, EIF3J, GAR1, RPUSD3, EPN3, MTERF4, RHEB, NELFCD, RBM27, TCERG1, TNNT2, MRPS34, LSM5,
BUD13, ALYREF, CCT7, DSCC1, UBE2T, RFWD3, NDUFB5, GTF2F1, ACTR3, METTL17, POU5F1B, TMED10, WDR33, RPL17-C18orf32, CWC25, FECH, CXXC1, NSMCE4A, MRPS18A, PET117, CRLS1, WAC, ELP4, RBAK-RBAKDN, KRT8,
SPDYE1, CRIPTO, COX6B1, TCOF1, DLG5, ARID1A, MED19, OR4F21, ANAPC10, EIF1, DNAJC21, ABT1, MTRNR2L1, GOLGA8K, NDUFAF1, COX10, SINHCAF, EMC2, ACACA, GTF3C3, CHMP7, GATB, ADSL, UBE2H, CDH1,
NELFE, SMC6, NPEPPS, MTRF1L, MYO1H, DLD, GSTT2B, IFT70A, MED27, MRM2, ZFP69B, CCDC144A, TRMT6, PTPMT1, TIMMDC1, TOR2A, COP1, ZNF442, FANCD2, RNF14, GTF2H2, NBPF3, YBX1, CEP97, MCM10,
BRK1, TMED8, YEATS2, MIOS, BTF3L4, PPP1CB, NAA20, EDC4, RBX1, GOLGA8N, WARS2, SYVN1, YPEL1, ETFB, CFD, NOA1, H2AC12, GALP, USP39, DCTN1, DPM3, FANCI, OSBP, ZNG1E, CCAR1,
DNTTIP2, ACLY, YAE1, RPS5, LIN9, PNISR, PFDN1, CPOX, ZFP90, MED28, ZC3HC1, TUBA1C, FANCM, VRK1, WBP1L, MRPL47, ADAT2, MRPL24, LRRC37A3, CWC27, BCCIP, FAM133B, MCRS1, INTS6, CLSPN,
GADD45GIP1, DPY19L2, RNF40, TIMM29, GON4L, COQ7, SOX2, NDUFV1, HMGN2, DDX19A, EIF2B5, ERCC4, PGAM1, DLST, PPRC1, ISCA1, TAF1A, POLE3, ZNF468, LRRC37B, CIP2A, BIRC6, SDHB, ODR4, TP53BP1,
GMPS, RPRD1B, WDR46, HNRNPA2B1, RFC1, INTS15, EIF2AK4, STON1-GTF2A1L, CNN2, USP10, DDX28, ABHD17A, MRPS18C, NRDC, LIAS, UBA6, ATF7IP, MRPS2, PFDN5, CYB5R4, IDH3A, ZNG1C, KRAS, SKP2, PDCD6IP,
POLG2, PPP4R2, ITGB1, PDAP1, PPME1, OR1E2, OR1J1, TOMM70, PRRC2A, SLC39A10, SLC7A8, GNL1, RPL29, UVRAG, LSM10, MRPL19, MRPL1, PDE4DIP, ALG6, DNMT1, DDN, SRRM2, CEP152, MRPL51, LAMTOR4,
ZNF763, NBN, PPIA, ALG8, TIMM22, EIF3L, FRG2, STARD7, UQCC2, VEZT, TMEM242, OR7D4, NSUN4, MPRIP, PTMA, GOLGA6B, THAP12, GAK, HMGB1, GEMIN7, LEMD2, MRPL40, FNBP4, NDUFA5, RPS10,
ZNF254, PSTK, OR8D1, C19orf53, AGAP5, DMAC1, ESCO2, ASNS, RNF4, PPM1E, MDC1, DAXX, FANCL, GEMIN2, CHTOP, DOCK5, ATP5MG, NDUFS3, ZNHIT6, RER1, LIN52, BPTF, SLC39A5, MTMR3, ARF1,
SPDYE2, METAP1, PKM, SERBP1, OR2T3, TRIM28, NPIPB5, NDUFA9, SLC25A26, FANCA, UBIAD1, WSCD2, JTB, MRPS28, SETD2, RMND1, NFKBIE, KRT10, KRTAP4-2, EXOC2, CYFIP1, SPTSSA, KRT18, COX11, UROS,
RBM4, GPATCH8, CS, FUBP1, CHGA, TFB1M, ICE1, DDX1, PARD3, TMEM184A, PPY, TSFM, 729574, PDSS1, WDR36, FAM25G, FANCG, FANCC, VPS29, GLRX3, DOHH, DNAJA1, CDK4, ASH2L, SEPSECS,
PISD, VPS72, SLBP, FOXM1, PARVA, SDC1, MGAT1, USP17L5, PNKP, POP7, PAXIP1, CIT, H2AC18, DPPA5, NUDT4, GET4, IFITM2, GTPBP10, DDRGK1, ATP10B, WAPL, ALG5, ARRB1, CEP135, DDX19B,
ANKRD11, DPPA3, ARGFX, RPL36AL, XPR1, ILK, MIMS1, ABHD11, TFG, LEO1, ELOC, ZNF317, PPAN-P2RY11, USP7, RHOQ, MED31, ZNF74, CARS2, SLC38A2, TBC1D3B, MEAF6, TRIT1, FGF10, ING3, RPL10L,
FOXL2, SRSF6, NIPBL, HLA-C, CLASRP, LOC7795, ANGEL1, SLK, PRPF18, ATP5PD, NASP, C6orf15, TM9SF2, SPTLC2, H2BC15, ZNF382, HAMP, CEP295, DNM1L, COX19, SMARCA4, DSCR4, OR1D2, C1QTNF4, ATXN7L3,
SYT1, C4A, CRB3, SLMAP, TPI1, IYD, CTBP2, CRACD, MTA2, RPL41, TSLIG1, BLTP2, TSEN34, MRPL36, TFDP1, UBE2C, SGPP1, STAT5A, TMEM41B, PCNT, VPS16, ASB4, RTEL1, GOLGA6L1, ZNF335,
DGCR8, NUMBL, TIMM23, CCNL1, TIMCC, ARL4D, HMGA1, CEP350, SREK1, MTRNR2L8, SRPRB, DNAJC19, NDUFA13, H2AC4, ARMC5, CSNK2A1, LCMT1, TUBA1A, CCDC144NL, TUBA1B, CENPS, MYADM, ANKRD49, ZNF728, NSD1,
RSRC2, SGF29, BTAF1, USF2, SSB, RPL30, ASCC3, SFR1, ALG9, LCE3C, MAPKAP1, TTF1, TMEM127, CHTF18, LSM12, NDUFAF4, RNF123, CEP55, OR2A1, SIRPA, PTPN11, GPX4, NDUFAF8, VPS35, COX16,
GPR17, PFN1, MTERF3, MANF, HOXC10, KCNC3, DOLK, SNX17, VPS39, SLC9B1, HORMAD2, PRKRA, OR7A10, GOLGA2, UFSP2, ECSIT, ANAPC15, ARMC12, KRTAP9-4, NUFIP1, MKNK1, FDPS, ZNF687, PSAT1, CYP4F11,
RANBP3, FAAP100, OR2M3, TUSC3, OSBPL9, ELOA3BP, CPAP, ARID3A, WASHC3, CTAGE9, CPNE7, TNPO1, GPX8, MORC2, LAMTOR1, ZFC3H1, CDK12, MRM3, LIMS1, LIN54, CORO7-PAM16, RFK, H3-3A, ACAD9, GOT2,
RPL22L1, RAB10, RRAGA, CCDC12, DEK, MUCL3, RAD52, ECT2L, CTPS1, UQCC1, TFAP2C, CMKLR1, EIF5AL1, HSF1, NOS1AP, DDA1, ACTR5, ANKRD36, RICTOR, TM9SF3, FKBP3, MRPS30, ZNF692, OR11H1, MED29,
EGLN2, JMJD6, SDHA, RAD1, KRT79, DDX17, SMARCA5, SETD5, CHLSN, COQ5, BCAN, ICE2, NUP58, POGZ, UPF3A, LIN37, COX6A1, PLEKHG3, ITGB7, NXT1, TBL1XR1, PRODH, CHMP1A, ABHD13, ELAVL1,
MARK2, GLTPD2, DGCR6L, GIGYF2, BCL9, IRS2, RFFL, LURAP1L, DHFR2, LST1, ZFP1, BTF3, RRP36, PCNX3, ZNF169, CXCL14, EEFSEC, CCDC159, RAB11A, OPA1
